SR-12813
Homo sapiens, Enrichr library LINCS L1000 Chem Pert Consensus Sigs

Set type: genes differentially expressed after treatment with a drug or compound
Resource: https://maayanlab.cloud/sigcom-lincs/#/Download

Up-regulated or higher (246):
STAP1, CFB, DCLK1, EIF2AK3, FCER1A, LUC7L3, MAFB, PCNA, ATP2A2, MUC5B, PTBP2, CITED2, GAB2, CREB3L2, DNAJB9, ACSL1, NAMPT, TRPA1, GSTT1, RELN, COL14A1, TM4SF1, TPSAB1, LMAN1, PTGER2,
CCND1, SMAD7, AGTR1, SERPINB4, STATH, AGRN, SFN, KLHDC10, HSPA6, FGFR3, SUPV3L1, INHBB, DNAJB6, JUND, SATB2, GLS, PNOC, EAPP, LXN, EIF2AK1, CDC42BPA, TGM2, BCOR, FAT4, ZCCHC8,
SERPINB3, FLRT3, BPIFA1, DCX, KAT6B, HERC1, ARPP19, DPP4, MYCN, CLPX, DOCK4, PLA2G2A, CXCL13, KDR, AMOTL2, PDE10A, CRLF1, MMD, TBX2, SIK1, PDIA5, EDN1, MICU2, TTN, NUP153,
NEO1, NFATC3, CASP10, FOSL2, CCNB2, HGF, TDG, CETN3, ST6GAL1, CHL1, CTDNEP1, PRKCI, GNAI1, FCGR2B, TECR, HSD17B7, NELL2, S100A7, SV2C, ERBB2, SLC16A7, PPOX, SIRT1, SPON1, ATP8A1,
NXN, ZNF217, SHC1, RAPGEF5, WDR7, TNC, PPIB, DIPK1A, PIM1, CHEK1, ABCC4, KDM5D, CA12, CDKN1B, PTPRU, UBE2G1, ADGRF5, OPN3, NBEA, TRIM8, RABGGTB, SCGB1A1, ACAA2, DDX3Y, HMGCS1,
PPL, NNMT, COXFA4L2, CLCA2, MAST4, PAEP, OSBPL3, UBE2C, FYCO1, CCR2, TPPP3, RNF44, AHR, EIF1AY, SETBP1, HOXD1, ALDH3A1, NELFA, SUMO4, SVIL, SIK3, TOP2B, CD69, CDC5L, TOP2A,
ZBTB7A, ABI1, SQLE, STAM, CYP51A1, CYTIP, CDKN2C, TRAPPC3, GRB14, SGMS1, MINK1, AKR1C1, SLC4A2, KRT10, AQP3, PRP4K, IGF1, SFTPB, CRYBG3, L1CAM, EREG, WNT5A, GABRE, TDO2, LYPD3,
ISOC1, SLC34A2, ASS1, HDGF, GSTA4, DSC1, EXT1, CUTA, IL1R1, KRT1, NFKBIB, KRT16, GSE1, SLC25A24, FBXO21, IGFBP4, TCAP, CDSN, KRT2, MTERF3, USP3, GATA3, EML3, KLK6, SCAND1,
NTS, IFT81, SUV39H1, FLG, ZEB2, CP, N4BP1, CD55, NCKAP1, TES, DSG1, ZMYM2, HOXD3, TFF1, HSPH1, SP3, DPM3, MMRN1, LIMK2, RARRES2, CELF2, WASL, MBOAT7, FMO3, CRCT1,
DPYD, SMPDL3A, YME1L1, KIT, PON2, DMTF1, VPS28, TGFBR2, MSANTD2, CTSC, SEC24D, DHCR24, TNFRSF21, ECHDC3, MAMLD1, XBP1, JUP, EFNB3, MRPS2, CLIP3, RNF167

Down-regulated or lower (244):
ACP1, ACTA2, ADAM28, ADAT1, ADD3, ADGRE5, AHCY, AKAP12, ALB, ALDH1A3, ALOX5AP, ANO1, ANXA6, AOC1, AP1S2, ARPC1B, ASAP2, ASPN, ATF3, ATP2B4, AXL, B4GALT4, BCL2A1, BHLHE41, BIK,
CA2, CALM3, CANT1, CAPZB, CD164, CD52, CD59, CD81, CD9, CDC25B, CEACAM5, CEBPA, CGA, CHN2, CIAO3, CLEC11A, CMPK1, CNP, COPS7A, CORO1A, CORO1C, COTL1, CPVL, CREBL2, CRISPLD2,
CRYL1, CTSB, CTSH, CTSK, CTSZ, CX3CR1, CYB5R2, CYBB, DDX21, DEPP1, DLD, DNAJA3, DNAJC7, EFCAB14, EIF2S3, EIF4G1, EIF5A, EIF5B, ENPP1, EPCAM, EPS8, ERGIC2, ESR1, EYA2, FABP4,
FBN2, FERMT1, FERMT2, FEZ1, FGF1, FGFR1, FST, FXYD3, GABRP, GALNT12, GALNT7, GATM, GLIPR1, GM2A, GPNMB, GPRC5A, GRAMD2B, GRP, GSTM3, HBB, HCK, HECA, HERC5, HEXB, HEY1,
HHEX, HLA-B, HOXB6, HOXB7, HOXC10, HPRT1, ID1, ID3, IFI16, IFI27, IFI44L, IFI6, IFIT1, IGFBP5, IL1RN, IL7R, INPP5A, ISG15, ISLR, ITPKB, JAG1, JAM3, KCNJ16, KCNK1, KCTD12,
KRT19, LAMA3, LAMC2, LAPTM5, LCP1, LDHB, LEF1, LGALS3, LHFPL6, LIMA1, LOXL2, MAFF, MAGEA1, MAGEA12, MAGEA3, MAGEA6, MAOB, MATN2, METRN, MFAP3L, MGP, MME, MNAT1, MRPS16, MSX1,
MTCL1, MX1, MXRA7, MYB, NCBP2, NFKB2, NPDC1, NR1H3, NRN1, NT5E, NTRK2, NVL, OAS1, OAT, OLR1, PAK6, PALLD, PDP1, PILRB, PLAC8, PLAT, PLEKHB1, POSTN, PRAME, PRKD3,
PRNP, PRPF4, PRSS8, PSAP, PSCA, PTN, PURA, RAB25, RAB29, RAP1B, RASSF2, RCAN1, REEP1, RER1, RGS10, RHOC, RNASE6, RNF128, RNF14, RPS26, RSAD2, SAT1, SCG5, SCGB2A2, SERPINA3,
SERPINI1, SFRP1, SH3BGR, SKAP2, SLC15A2, SLC16A1, SMARCD2, SNRNP25, SPARC, SPARCL1, SPOCK1, SPP1, SPRR3, SRPX, SRRD, SSR3, STUB1, TAF10, TBC1D1, TCN1, TDRD7, TENT5A, THBS4, TIMP2, TIMP3,
TLR4, TMPRSS4, TMT1A, TNFSF10, TOMM34, TPM2, TRAF3IP2, TSPAN1, TTPAL, UBE2G2, UBE2H, VAPB, VCL, VNN1, VTCN1, WDR1, XPO7, YTHDF1, ZIC1
